Organism: Homo sapiens
Source: Enrichr library RNAseq Automatic GEO Signatures Human
Set type: genes differentially expressed between conditions of a GEO RNA-seq study

Up-regulated or higher (250):
ABCC3, ADAMTS1, ADM, AKR1B1, ALOX5AP, ANGPTL4, ANTXR1, AOPEP, APCDD1L, APOE, AREG, ARGFX, ARGFXP1, ARGFXP2, ARHGAP31, ARRDC2, B4GALT1, BAMBI, BCAS3, BCO1, BEND7, BGN, BHLHE40, BMP1, BMP2,
C1QTNF1, C3, CCL2, CCL20, CCL7, CCN2, CD44, CD82, CEMIP, CES1, CHAC1, CHRNA9, CLIC2, CLU, COL15A1, COL4A1, COL4A2, COL5A1, COL5A3, COL7A1, COMP, CRISPLD2, CRLF1, CRYAB, CSF1,
CSF3, CSRNP1, CTD-2545G14.7, CXCL1, CXCL2, CXCL3, CXCL5, CXCL6, CXCL8, CYP1B1, CYP26B1, DCHS1, DCN, DDIT4, DHX58, DIRAS3, DKK3, DLL1, DNAJB1, DUSP6, ELMOD1, ENC1, EREG, ETS1, FAM107B,
FBLN5, FGF7, FHL2, FNDC4, FOSL2, FTH1, FURIN, FZD8, G0S2, GABARAPL1, GADD45B, GALNT15, GEM, GFPT2, GNG11, GPNMB, GPR68, GPRC5A, GPX4, GREM1, H2AC19, H2AC6, H2BC12, H2BC8, HBEGF,
HIVEP1, HLA-A, HMOX1, HSPA1A, HSPA1B, HSPA6, HSPA7, HSPB8, HTRA1, ICAM1, ID3, IER3, IFNGR2, IGF1R, IGFBP3, IGFBP4, IL10RA, IL11, IL1A, IL24, IL33, IL33R, IL6, IMPDH1P10, INHBA,
IRAK2, ITPRIP, JDP2, JUN, JUNB, LEUTX, LIMD2, LIPG, LOXL2, MAFB, MAGED2, MAGED4B, MEDAG, MMP14, MMP19, MMP3, MRC2, MT1A, MT1E, MT1L, MT2A, NDRG1, NECTIN2, NFKB2, NFKBIA,
NFKBIB, NFKBIZ, NOTCH3, NPAS2, NPFFR2, NR4A2, OASL, OPTN, P3H2, PANX1, PAPPA, PDE4B, PDGFRB, PDK4, PDPN, PENK, PFKFB4, PHLDA1, PID1, PLAU, PLIN2, PLOD2, PLPP4, PPARGC1A, PPP1R15A,
PPP1R3C, PRDM8, PRRX2, PTGDS, PTGES, PTPRN, PXDC1, PXDN, RAB43, RASA4, RCAN1, RHBDD2, RHOB, RP11-848P1.9, RSPO3, S100A10, S1PR3, SAA1, SAA2, SAT1, SCG5, SDC4, SDCBP, SERINC2, SERPINB2,
SERPINE1, SERPINE2, SETDB2, SIPA1L1, SLAMF8, SLC16A3, SLC16A6, SLC25A25, SLC6A9, SLC9A1, SMAD7, SMOX, SNAI1, SOD2, SPHK1, SPON2, SQSTM1, STC2, STMN3, STX5, SUSD6, TAC1, TFPI2, TGFB1, TGFBI,
TGIF1, TIMP1, TIMP3, TLR2, TMEM132A, TNFAIP2, TNFAIP3, TNFAIP6, TNIP1, TSC22D1, TSC22D3, TUBB3, TXNIP, UBC, UPP1, VEGFA, VMP1, WLS, WNT5A, ZBTB2, ZC3H12A, ZC3H12C, ZFP36L1, ZNF468, ZSWIM4

Down-regulated or lower (250):
EFR3A, RFC3, MTMR1, RRM1, ETAA1, WDR43, TWSG1, G2E3, HOXB3, SPEG, MAD2L1, RGS4, SYNC, RIOX2, ECT2, NIPAL3, HACD4, TMEM47, KNL1, CDCA8, EXOC5, RALGPS2, PMS1, STEAP2, ROR1,
INPP4B, UBA3, HMMR, PAMR1, AOX1, GASK1B, NUCKS1, TOP2A, CKAP2L, CEP192, LANCL1, BUB1, NDC1, NABP1, UHMK1, RACGAP1, HERC4, NCAPG, STYX, GNPDA2, ANP32E, ARHGAP11A, MAPKAPK3, BAG2, DIAPH3,
NDUFA5, HS2ST1, PRKG2, PTPRQ, LIMD1, NEK2, PHKA1, RIMOC1, FGF5, MINDY2, CCDC14, TXNDC9, DCBLD2, PARPBP, GPSM2, KCTD12, KIF4A, HMGB1, GLIPR1, CARNMT1, CHIC1, PUDP, CPSF2, BTF3L4, MRE11,
ZBED5, ARHGAP29, ZEB1, ZNF770, POLR3G, CFL2, IRAK4, LYPLA1, SLC16A7, MAN1A1, KNTC1, MZT1, CRYBG1, AHNAK2, DYNLT5, SGO2, ATP2B4, LRRC58, MBLAC2, BUB1B, PPP2R3A, DEPDC1B, KIF11, RECK, ADAM9,
CKAP2, MOXD1, USP53, PTGR3, MSH2, ZNF185, NUSAP1, COL4A5, PRSS12, TRHDE, ATP8B1, NDC80, LIN7A, MTCH2, BCAT1, FAM111B, KIF20B, SMC4, AKR1C1, MAST4, CEP55, FKTN, TBC1D8, KIF14, MSI2,
RBMX, TWF1, TAF9B, TTF2, LPIN1, WDR36, CSE1L, GMFB, MRPL42, NEGR1, CCNA2, DIMT1, FOXN2, STXBP6, TPRX1, COL4A6, RPS6KA2, STIMATE-MUSTN1, TNFRSF19, TUBGCP5, TARBP1, ASPM, RRAS2, C18orf54, KIF23,
CPNE3, EDEM3, LIX1L, GLUL, CIT, PIP4P2, NUF2, LYRM7, MTMR4, CFAP97, AQP9, TMEM97, LNPK, VEPH1, BUB3, TTK, PUS7L, CHML, ZNF385D, GTSE1, STARD4, DAAM2, PDE7B, ANO3, ADAMTSL1,
BCAP29, PLCXD3, DEK, SH2D5, EIF1AX, CHURC1, DLGAP5, IPO7, CLDN11, CD109, MYO5A, TSLIG3B, CEP97, PLK1, SULT1B1, MIOS, CDK1, NREP, SSX2IP, PRR11, TMT1A, C5orf24, SPCS3, TMPO, IQGAP3,
EEF2K, FBXO5, DNAJC25-GNG10, LBR, DEPDC1, COLEC12, BORA, PI4K2B, AKAP11, ANLN, TBX18, LRP8, APPL2, TMEM168, MIS18BP1, ZMYM1, SHCBP1, TIPE3, CDK15, CYCS, ESCO2, CCNB1, DBF4, IGF2BP3, BMP2K,
SNTB2, STXBP5, ARPIN, TUBGCP4, YTHDC2, IL17RD, CAVIN2, ITGA4, TMEM154, MANEA, TMEM106B, KIF20A, TMEM167A, CMKLR2, NCAPD2, PLK4, OLFML2B, ADAM33, GCNT1, PBK, SACK1D, PRRX1, RCAN2, CTSK, TMEM33

Gene set: Divergence Homeobox Eutherian Mammals GSE80282 4
Study: GSE80282
